Organism: Homo sapiens
Source: Enrichr library LINCS L1000 CRISPR KO Consensus Sigs
Set type: genes differentially expressed after knockdown, knockout, mutation or overexpression of the named gene
Resource: https://maayanlab.cloud/sigcom-lincs/#/Download

Up-regulated or higher (246):
ABHD4, SIVA1, ZMAT3, SLC27A2, GPRC5A, BHMT, KMO, AEN, PLN, GREM1, RSL1D1, RGS1, HPD, MOXD1, IL17RB, TM4SF4, COMP, SERPINF1, AHNAK2, MSMB, GSTO1, ASS1, GCNT3, DKK1, CYTIP,
NPIPB3, CYB561, SNRNP25, CIAPIN1, CADM1, THBS4, CD48, ENPP1, IFI44, RGS10, NPAS2, IFIT1, MAST4, CNN1, SPINK1, SF3B5, CDR2, COG7, PGAM1, IFI27, EAF2, TGFA, MYRF, NQO2, PIPOX,
ALDH3A1, SLC39A8, MX1, JPT1, DNAJC12, THBS2, SH2D3A, FXYD3, DDX42, AKR1C1, CES1, TAGLN, CASP10, RFC2, SLC22A3, PON3, LPAR6, PAH, TIMP3, PCNA, VCAN, DMTF1, AMIGO2, TBC1D8, ELL2,
CD52, AQP3, MSMO1, HOPX, GNA14, MRPL15, NEDD9, PTGIS, MRPS16, BAMBI, ASPN, PLAAT3, COX7A1, SLCO3A1, PNMA2, CREB3L1, RARRES2, EDN1, SLC47A1, TNFRSF17, ICAM2, AOC3, CCN2, PCSK1N, SULT1C2,
NAT1, RAMP1, GPX2, CCL19, IFIT3, DIPK1A, TRIB2, SLC17A3, AXL, CXCL5, ELOB, CCND2, CYP3A5, SLC44A4, SCD, ITM2C, TIGAR, HMGCS1, IFI44L, CTSH, ADGRG2, TOX3, NSDHL, PLS1, REG1A,
RBM3, EVI2A, C1QTNF3, CYP24A1, CAMK2N1, LCK, RPL36, POSTN, FST, TUBB2A, TSPAN8, CYP1B1, MYH11, MCOLN1, THBS1, COL11A1, IER3IP1, GLYAT, HERC5, PITX1, PAPSS2, COL10A1, RHOBTB1, QPRT, PLLP,
MMP10, TXNDC9, AGR2, TMEM47, AKAP12, RPS27L, EPYC, RGS5, HTR2B, UPK1B, ABCG2, PYCARD, C1S, GCH1, ADH1B, MXRA5, TMEM160, GTF2H5, ACTA2, ISG20, ELF3, IFNG, CHN2, C7, CARD10,
OAS1, CST1, NPY1R, FGFBP1, ISG15, MUC4, CRELD2, SUGCT, OAS2, SLAMF7, SCEL, TXN, CEACAM5, CCNB1, IGF1, MUC5B, TESC, GALNT14, HS3ST1, RBPMS, LY96, PDE4DIP, MFAP5, CEACAM1, IL18,
NPDC1, TFPI, CARHSP1, TSPAN1, ACTG2, BAG2, S100P, TTF1, SEC61B, FKBP11, FDXR, PALLD, ZNF593, AKR1C2, CCR2, ECM1, ACAA1, CXCL12, UPP1, ADORA3, CEACAM6, SLC6A14, ANXA10, TNFAIP2, ASRGL1,
ESR1, CALD1, LBH, SNAI2, TCN1, COL6A3, DAPK1, BCL2A1, BHMT2, CTSK, DMAC2L, TNFSF10, MST1R, CCN1, RBM47, ASCL1, GMDS, IFRD2, BPHL, EMX2, RAB32

Down-regulated or lower (246):
ACAP2, ADARB1, ADGRA3, AGAP1, AGO3, AHCYL1, AMOTL2, ANKRD10, ANPEP, APBA2, APLP2, APMAP, APOB, APPBP2, ARB2A, ARG2, ARHGEF4, ARNT2, ATP11B, ATP1B3, ATP9A, AUTS2, AZU1, BEX3, BRD4,
BSG, BTBD2, BTBD3, CA2, CAMKK2, CAPZB, CBFA2T2, CCNB2, CCNG2, CD200, CDS1, CEACAM8, CEP70, CFTR, CHD7, CHI3L1, CHIC2, CHPT1, CHST2, CKAP4, CLCA2, COL6A1, CPNE1, CPSF1, CRABP1,
CRABP2, CSGALNACT1, CTSG, CYFIP1, CYP4B1, DCLK1, DCP2, DEAF1, DGCR2, DHRS11, DHRS7, DLGAP4, DLK1, DLX2, DNAJA3, DYNLRB1, EIF1AY, EIF1B, EIF5, ELANE, ENG, ENTPD4, EXPH5, FLOT2, FMR1,
FOXJ3, FZD6, GANAB, GGH, GNAS, GOLM1, GPAA1, GPD1L, GPM6A, GPM6B, GRIA2, GUSB, GYG1, HDAC4, HERC2, HIC2, HIRA, HK2, HUWE1, IFT122, IFT57, IGFBP2, IL13RA2, ITGAM, ITPR1,
JCHAIN, KCNK3, KDM3A, KIF1B, KIF5B, KRT1, LDOC1, LEF1, LEPR, LGALS3, LOX, LRRC17, LRRC47, LRRC8D, MAGEA4, MAPK1, MFSD12, MMP2, MS4A3, MTMR1, MXI1, MYB, NBPF10, NDP, NDRG1,
NDRG3, NEFH, NETO2, NID2, NIPSNAP2, NMU, NOTCH2, NTRK2, OLFM4, PAX6, PBX3, PCBP2, PCCA, PCP4, PDGFRA, PDP1, PDZRN3, PEG10, PENK, PEX10, PFN2, PIK3CB, PKP4, PLAGL1, PLAGL2,
PLBD1, PLPP3, PNRC1, POU4F1, PPIC, PPP2R5E, PRAME, PRKAR1A, PRKCSH, PRTN3, PSD3, PTPRE, PTX3, PUF60, PVALB, RAD23B, RIMS3, RNF167, RNF41, RNH1, RSBN1, RTL8C, RTN1, RTN4, S100A6,
S100A8, SARAF, SC5D, SCARB2, SCGB1A1, SEMA3C, SERPINI1, SERTAD2, SH3BGRL, SH3YL1, SHOX2, SIAH2, SIDT2, SIK3, SIRT3, SLC25A14, SLC25A24, SLC25A36, SLC26A2, SLC26A3, SLC36A1, SLC38A1, SLC7A1, SMAD1, SOCS2,
SOX11, SRGN, SRPRA, STAG2, STC2, STMN2, SUCO, SVIL, TCF4, TCTA, TERF2, TGFBI, TGOLN2, TLK2, TMEM165, TMEM45A, TMEM80, TMSB15A, TNKS, TRIB3, TRPS1, TSC22D1, TSPAN5, TXNIP, UBE3B,
UBE4A, UBE4B, USP21, UTP14A, VIPR1, VLDLR, VSNL1, VTCN1, WLS, WNT5A, WWC3, XPNPEP1, YAP1, ZBTB18, ZFP36L2, ZIC1, ZMIZ1, ZMYM3, ZNF148, ZNF395, ZNF43

Gene set: FCRL4
